Organism: Mus musculus
Source: Enrichr library RNAseq Automatic GEO Signatures Mouse
Set type: genes differentially expressed between conditions of a GEO RNA-seq study

Up-regulated or higher (250):
Ndufs2, Clptm1l, Srebf2, Dhrs7b, Polr3h, Tbc1d1, Faf2, Capns1, Mturn, Cstpp1, Ninl, Dtnbp1, Gnb1l, Clk3, Baiap2, Sdc3, Lrp10, Erlin2, Gas7, Coq8a, Thap6, Trim27, Abcc4, Slc12a4, Klhl22,
Chst15, C2cd3, Ppp1r16a, Syf2, RP23-325D10.3, Mmab, Raly, Helz2, Ankrd26, Gm15387, Wbp1l, Gm37988, Clptm1, Mfn2, Kctd3, Phlda3, Pip5k1a, Rpl39-ps1, Ubr2, Mapk14, Dnaaf10, Ccdc22, Mpc1-ps, Tbc1d9, Ppm1m,
Glg1, Mapkbp1, Ttc39c, Ccnt1, R3hdm2, Rps29, Xdh, Arhgef1, Dhx8, Atp13a2, Gpn3, Rhob, Rpl37a, Ppp1r13b, Camk1, Eif4a-ps4, Rps27, Rabggta, Ulk1, Ankfy1, Ppcdc, Bacc1, Zfp383, Afap1, Arhgef7,
Cacfd1, Fnta, Fgfrl1, Sra1, Tmem254, Rpl38, Lxn, Parp6, Aff1, Bcor, Gab2, Ppil1, Sptan1, Rps28, Gm8494, Nrf1, S100a6, Slc5a6, Ddb2, Foxred1, Gm9830, Fbxo34, Xrcc3, Ehmt2, Setd6,
Thada, Lama3, Ube3b, Lars2, Rps27a-ps2, Bod1l, Serhl, Rttn, Pcdhgb2, Polg, Gga2, Trir, Slamf6, Ddx39a, Ndufa3, Utp25, Mafk, Caprin2, Bcas3, Lrrk1, Slx4, Pithd1, Epb41, Arl2bp, Stard9,
Gm10259, Hdac5, Pcdhga4, Gpr146, Cttn, Qtrt1, Gm6863, Gm6505, Agk, Mbtps1, Tm9sf1, Pwwp2b, Stx2, Gch1, Gm10108, Gm6136, Gm9761, Tepsin, Def6, Phc2, Amd-ps3, Smarce1-ps1, Tor4a, Ctdp1, Slc61a1,
Stimate, Emc10, Ash2l, Fbh1, Arid1a, Mlec, Grin3a, Rab11fip5, Gm3724, Kdm3b, Cc2d1b, Bloc1s4, Fam222b, Snrnp70, Rnf130, Snx18, Isg20l2, Rangap1, Brat1, Eci1, Ctnnb1, Mlf2, Slc39a3, Pknox1, Tbrg1,
Zfyve26, Elmo2, Tap2, Trpc4ap, Irgq, Sh3pxd2b, Brap, Gm12346, Snrnp200, Mxd4, Taok3, Uba5, Ube4a, Sptbn1, Zfp607b, Ltbp3, Usp19, Tmem115, Hus1, Ino80e, Ablim2, Rps6ka2, Klhdc4, Cdk18, Mcur1,
Acin1, Herc2, Acsl1, Sbf1, Zfp646, Selenoo, Gnas, Nudt9, Dhrsx, Syk, Cdh2, Mcrip1, Tbc1d20, Gm7666, Zfp30, Orai2, Gclm, Senp1, Fbxo31, Rpl41, Atp5me, Gm15725, Akap1, Stard8, Anapc15,
Cog4, Phka2, Gm8783, Calhm6, Mcrs1, Gm14434, Vat1, Rps6kb2, Yeats2, Cog3, Ssbp4, Rpl34, Gm20458, H6pd, Nuak2, Ash1l, Polr3c, Armcx6, Gm15801, Metap1, Plod1, Atp1a1, Gltp, Gm4202, Alg12

Down-regulated or lower (250):
Kctd12b, Rnf13, Zfp984, Sub1, Gpbp1, Nbeal1, Rbm7, Uba6, Tmem184c, Tmx3, Tlr7, Ndufab1, Esco1, Ttc3, Fnip1, Ppp4r3b, Sugt1, Krcc1, Med19, Rbm3, Cnot6l, Tnfaip8, Cept1, Srsf10, Picalm,
Arhgap5, Sec62, Xlr, Gm14296, Spcs3, Znf41-ps, Ptbp3, Erp44, Chordc1, Polr2k, Hspa13, Dnaja2, Smim15, Vma21, Gm4631, Septin2, Otud4, Rab18, Golga7, Zfp518a, Hnrnpa1, Samtor, Zfp932, Dnm1l, Kctd12,
Vbp1, Gpr34, Tmem167, Tmem87a, Pnpla8, Hmgb1, Hnmt, Smc4, Rnf2, Gm10509, Ube2d3, Ppp1cb, Cops2, Psma3, Zfp935, Zfp874a, Zfp958, Elovl5, Ndufb6, Ccnc, Gm28439, Arf4, Qki, Ube2v2, Tpt1,
Arl5a, Zfp52, Eif1ax, Gm14410, Uqcrb, Dcun1d1, Sanbr, Mob4, Ppp6c, Tm9sf2, Diaph2, Pip4p2, Sptssa, Zfp931, Casp2, Gm28661, Dmxl1, Zfp655, Stk3, Rad21, Lypla1, Mmgt1, Atp11c, Agfg1, Ap1s2,
Zfp97, Hipk3, Marchf7, Chtop, Gng5, Npm1, Smim10l1, Mospd2, Tes3-ps, Lamp2, Hnrnpk, Tpp2, Gmfb, Bcap29, Dhx36, mt-Co3, Il13ra1, Katnbl1, Cdc50a, Etf1, Naa50, Tmco1, Gls, Tmx1, Tasl,
Pgrmc1, Rab11a, Vcpkmt, Zfp386, Zfp120, Dram2, Sh3bgrl, Cbx3, Ddx3x, 1110059G10Rik, Gm9845, Acbd5, Bzw1, Vamp7, 4930522L14Rik, Zfp934, Cetn3, Dzip3, Zfp960, Skil, Cenpk, Usp14, Zfp260, Cmpk1, ADSS,
Zfp946, Clec7a, Apoo, Msantd4, Ssr3, Septin7, Fam174a, Kitl, Ptges3, Tfrc, Seh1l, Paip1, Nab1, Tlr4, Sumo2, Ube2e1, Brcc3, Vrk2, Zfp944, Pcmtd1, Rnf138, Rpl22l1, Trim59, Smarca5, Gm14681,
Rnft1, Scoc, Ap3s1, Exoc5, Idi1-ps1, Zfp994, Snrpe, Zfp942, Gm14305, Zhx1, Slc25a46, Sypl1, Canx, Zfp81, Matr3, Rtn4, Abi1, Rnf11, Nt5c3, Dynlt3, Nae1, Mcph1, Nptn, Gm14391, Ppp1r2,
Rbis, St8sia4, Zfp268, Clec4e, Metap2, Zfp991, Lrif1, Zfp709, Chmp2b, Cd53, Zfp758, Tmem168, Tmed7, Tmed5, Yae1d1, Zfp788, St13, Morc3, Rnf170, Gm10053, Orc4, Zfp125, Pdcd10, Chmp1b, Ywhae,
Bclaf3, Yme1l1, Zfp729b, Cybb, Serp1, Pten, Casp8ap2, Zfp971, Marcks, Mrps18c, Dr1, Cacybp, Rab1a, H2az1, Amd1, Dnajb9, Ptprc, Ythdf3, Caprin1, H3f3b, AI987944, Dld, Arrdc3, Jag1, Fkbp3

Gene set: Tbk1 Ripk1-Driven Apoptosis Aging GSE116613 5
Study: GSE116613
